MGS943 Murine age8wk heart RKIP transgenic v WT GSE42753
Mus musculus, Enrichr library SysMyo Muscle Gene Sets

Study: GSE42753
Set type: genes differentially expressed in disease samples or models against controls
Resource: http://sys-myo.rhcloud.com/

Up-regulated or higher (149):
- 2310002L09Rik (RIKEN cDNA 2310002L09 gene)
- Abat (4-aminobutyrate aminotransferase)
- Abcb4 (ATP-binding cassette, sub-family B member 4)
- Acacb (acetyl-Coenzyme A carboxylase beta)
- Acox1 (acyl-Coenzyme A oxidase 1, palmitoyl)
- Acsl6 (acyl-CoA synthetase long-chain family member 6)
- Acta1 (actin alpha 1, skeletal muscle)
- Adprhl1 (ADP-ribosylhydrolase like 1)
- Amy1 (amylase 1, salivary)
- Ankrd1 (ankyrin repeat domain 1)
- Antkmt (adenine nucleotide translocase lysine methyltransferase)
- Aox1 (aldehyde oxidase 1)
- Aqp8 (aquaporin 8)
- Arhgap9 (Rho GTPase activating protein 9)
- Arpc5l (actin related protein 2/3 complex, subunit 5-like)
- Asb11 (ankyrin repeat and SOCS box-containing 11)
- Asb2 (ankyrin repeat and SOCS box-containing 2)
- Asrgl1 (asparaginase like 1)
- Atf6 (activating transcription factor 6)
- Bag3 (BCL2-associated athanogene 3)
- Bckdha (branched chain ketoacid dehydrogenase E1, alpha polypeptide)
- Bdh1 (3-hydroxybutyrate dehydrogenase, type 1)
- Bdnf (brain derived neurotrophic factor)
- Bsg (basigin)
- C3 (complement component 3)
- Cacna1c (calcium channel, voltage-dependent, L type, alpha 1C subunit)
- Calr3 (calreticulin 3)
- Cavin4 (caveolae associated 4)
- Ccn1 (cellular communication network factor 1)
- Cdc42bpg (CDC42 binding protein kinase gamma)
- Cish (cytokine inducible SH2-containing protein)
- Clic5 (chloride intracellular channel 5)
- Clip1 (CAP-GLY domain containing linker protein 1)
- Clu (clusterin)
- Cnksr3 (Cnksr family member 3)
- Comt (catechol-O-methyltransferase)
- Cp (ceruloplasmin)
- Crbn (cereblon)
- Creg1 (cellular repressor of E1A-stimulated genes 1)
- Cth (cystathionine gamma lyase)
- Dcxr (dicarbonyl L-xylulose reductase)
- Ddrgk1 (DDRGK domain containing 1)
- Dhx32 (DEAH-box helicase 32 (putative))
- Dmxl2 (Dmx-like 2)
- Dnaja2 (DnaJ heat shock protein family (Hsp40) member A2)
- Dnajb9 (DnaJ heat shock protein family (Hsp40) member B9)
- Dtnbp1 (dystrobrevin binding protein 1)
- Efhd2 (EF hand domain containing 2)
- Fah (fumarylacetoacetate hydrolase)
- Fnip2 (folliculin interacting protein 2)
- Frmd5 (FERM domain containing 5)
- Glul (glutamate-ammonia ligase)
- Golga4 (golgin A4)
- Gpc1 (glypican 1)
- Grm1 (glutamate receptor, metabotropic 1)
- Gsta4 (glutathione S-transferase, alpha 4)
- Gstm1 (glutathione S-transferase, mu 1)
- H1f2 (H1.2 linker histone, cluster member)
- Hspa1l (heat shock protein 1-like)
- Hspb7 (heat shock protein family B (small) member 7)
- Htatip2 (HIV-1 Tat interactive protein 2)
- Immp2l (IMP2 inner mitochondrial membrane peptidase-like (S. cerevisiae))
- Impact (impact, RWD domain protein)
- Ints4 (integrator complex subunit 4)
- Ipo5 (importin 5)
- Ivns1abp (influenza virus NS1A binding protein)
- Kank2 (KN motif and ankyrin repeat domains 2)
- Kif1b (kinesin family member 1B)
- Kiz (kizuna centrosomal protein)
- Klhl40 (kelch-like 40)
- Lcn2 (lipocalin 2)
- Lmo2 (LIM domain only 2)
- Lpin1 (lipin 1)
- Lrrc2 (leucine rich repeat containing 2)
- Lrtm1 (leucine-rich repeats and transmembrane domains 1)
- Mal (myelin and lymphocyte protein, T cell differentiation protein)
- Manf (mesencephalic astrocyte-derived neurotrophic factor)
- Map3k5 (mitogen-activated protein kinase kinase kinase 5)
- Mgst1 (microsomal glutathione S-transferase 1)
- Mknk2 (MAP kinase-interacting serine/threonine kinase 2)
- Mybpc2 (myosin binding protein C, fast-type)
- Myh7 (myosin, heavy polypeptide 7, cardiac muscle, beta)
- Myl12a (myosin, light chain 12A, regulatory, non-sarcomeric)
- Mylk3 (myosin light chain kinase 3)
- Myot (myotilin)
- Nampt (nicotinamide phosphoribosyltransferase)
- Ninj1 (ninjurin 1)
- Nppb (natriuretic peptide type B)
- Nrap (nebulin-related anchoring protein)
- Nt5c3 (5'-nucleotidase, cytosolic III)
- Oplah (5-oxoprolinase (ATP-hydrolysing))
- Optn (optineurin)
- Park7 (Parkinson disease (autosomal recessive, early onset) 7)
- Pde7a (phosphodiesterase 7A)
- Perm1 (PPARGC1 and ESRR induced regulator, muscle 1)
- Pex11a (peroxisomal biogenesis factor 11 alpha)
- Plbd1 (phospholipase B domain containing 1)
- Plcg2 (phospholipase C, gamma 2)
- Plet1os (placenta expressed transcript 1, opposite strand)
- Plin3 (perilipin 3)
- Poln (DNA polymerase N)
- Popdc3 (popeye domain containing 3)
- Ppip5k1 (diphosphoinositol pentakisphosphate kinase 1)
- Ppm1b (protein phosphatase 1B, magnesium dependent, beta isoform)
- Ppp1r3c (protein phosphatase 1, regulatory subunit 3C)
- Prune2 (prune homolog 2)
- Prxl2a (peroxiredoxin like 2A)
- Prxl2b (peroxiredoxin like 2B)
- Psmd4 (proteasome (prosome, macropain) 26S subunit, non-ATPase, 4)
- Psme4 (proteasome (prosome, macropain) activator subunit 4)
- Ptgds (prostaglandin D2 synthase (brain))
- Ptpn11 (protein tyrosine phosphatase, non-receptor type 11)
- Rai2 (retinoic acid induced 2)
- Rasl11b (RAS-like, family 11, member B)
- Retreg1 (reticulophagy regulator 1)
- Rnf144b (ring finger protein 144B)
- Rras2 (RAS oncogene related 2)
- Sbk1 (SH3-binding kinase 1)
- Scin (scinderin)
- Scn4b (sodium channel, type IV, beta)
- Selenos (selenoprotein S)
- Sgca (sarcoglycan, alpha (dystrophin-associated glycoprotein))
- Slc25a28 (solute carrier family 25, member 28)
- Slc2a1 (solute carrier family 2 (facilitated glucose transporter), member 1)
- Slc40a1 (solute carrier family 40 (iron-regulated transporter), member 1)
- Slco3a1 (solute carrier organic anion transporter family, member 3a1)
- Spcs3 (signal peptidase complex subunit 3 homolog (S. cerevisiae))
- Sqstm1 (sequestosome 1)
- St3gal5 (ST3 beta-galactoside alpha-2,3-sialyltransferase 5)
- Tacc2 (transforming, acidic coiled-coil containing protein 2)
- Tcta (T cell leukemia translocation altered gene)
- Timp4 (tissue inhibitor of metalloproteinase 4)
- Tmem144 (transmembrane protein 144)
- Tmem205 (transmembrane protein 205)
- Tmem38b (transmembrane protein 38B)
- Tmod4 (tropomodulin 4)
- Tmtc1 (transmembrane and tetratricopeptide repeat containing 1)
- Tnfrsf12a (tumor necrosis factor receptor superfamily, member 12a)
- Tnnt1 (troponin T1, skeletal, slow)
- Trim54 (tripartite motif-containing 54)
- Twf2 (twinfilin actin binding protein 2)
- Txlnb (taxilin beta)
- Ugp2 (UDP-glucose pyrophosphorylase 2)
- Upf2 (UPF2 regulator of nonsense transcripts homolog (yeast))
- Use1 (unconventional SNARE in the ER 1 homolog (S. cerevisiae))
- Usp15 (ubiquitin specific peptidase 15)
- Usp47 (ubiquitin specific peptidase 47)
- Vldlr (very low density lipoprotein receptor)
- Wfdc17 (WAP four-disulfide core domain 17)
